BB-01-IO76_0.1uM
Homo sapiens, Harmonizome dataset NIBR DRUG-seq U2OS MoA Box Gene Expression Profiles

Dose=0.1uM, Aspartic Acid (Novartis, 5960)

Link: https://pubchem.ncbi.nlm.nih.gov/compound/5960
Set type: drug perturbation
Association: gene-drug perturbation associations by differential expression of gene following drug perturbation
Measurement: gene expression by RNA-seq

Increased expression (14):
- MYL6 (myosin light chain 6)
- RPS16 (ribosomal protein S16)
- ARF1 (ARF GTPase 1)
- TRAP1 (TNF receptor associated protein 1)
- TIMM8B (translocase of inner mitochondrial membrane 8 homolog B)
- RPLP0 (ribosomal protein lateral stalk subunit P0)
- RPLP1 (ribosomal protein lateral stalk subunit P1)
- RPS28 (ribosomal protein S28)
- ITGB1 (integrin subunit beta 1)
- ANXA2 (annexin A2)
- UBE2C (ubiquitin conjugating enzyme E2 C)
- MAPK8IP1 (mitogen-activated protein kinase 8 interacting protein 1)
- ZNF90 (zinc finger protein 90)
- HSPB1 (heat shock protein family B (small) member 1)
